CPC011 A549 6H-cytarabine-10.0
Homo sapiens, Enrichr library LINCS L1000 Chem Pert

Set type: genes differentially expressed after treatment with a drug or compound
Resource: https://clue.io/

Up-regulated or higher (83):
- ADH5 (alcohol dehydrogenase 5 (class III), chi polypeptide)
- ALDH18A1 (aldehyde dehydrogenase 18 family member A1)
- ANK1 (ankyrin 1)
- AP1M2 (adaptor related protein complex 1 subunit mu 2)
- AP2S1 (adaptor related protein complex 2 subunit sigma 1)
- APMAP (adipocyte plasma membrane associated protein)
- APOE (apolipoprotein E)
- APOF (apolipoprotein F)
- ARL4A (ARF like GTPase 4A)
- ARSD (arylsulfatase D)
- ASAP3 (ArfGAP with SH3 domain, ankyrin repeat and PH domain 3)
- ATOSB (atos homolog B)
- ATP7A (ATPase copper transporting alpha)
- BNIP3 (BCL2 interacting protein 3)
- C11orf71 (chromosome 11 open reading frame 71)
- C6orf62 (chromosome 6 open reading frame 62)
- CAPN10 (calpain 10)
- CASKIN2 (CASK interacting protein 2)
- CCP110 (centriolar coiled-coil protein 110)
- CD8B (CD8 subunit beta)
- CEP85 (centrosomal protein 85)
- CNOT4 (CCR4-NOT transcription complex subunit 4)
- COPZ1 (coat protein complex I subunit zeta 1)
- CTTN (cortactin)
- CXCL2 (C-X-C motif chemokine ligand 2)
- CXCR5 (C-X-C motif chemokine receptor 5)
- CYSLTR2 (cysteinyl leukotriene receptor 2)
- DCAF11 (DDB1 and CUL4 associated factor 11)
- DDB1 (damage specific DNA binding protein 1)
- DDB2 (damage specific DNA binding protein 2)
- DGCR6L (DiGeorge syndrome critical region gene 6 like)
- DLEC1 (DLEC1 cilia and flagella associated protein)
- DRD1 (dopamine receptor D1)
- ELOVL6 (ELOVL fatty acid elongase 6)
- EPB41L1 (erythrocyte membrane protein band 4.1 like 1)
- ERG28 (ergosterol biosynthesis 28 homolog)
- FOXC2 (forkhead box C2)
- GAS1 (growth arrest specific 1)
- GJB3 (gap junction protein beta 3)
- GTF3C2 (general transcription factor IIIC subunit 2)
- GULP1 (GULP PTB domain containing engulfment adaptor 1)
- HEBP1 (heme binding protein 1)
- HLA-DRA (major histocompatibility complex, class II, DR alpha)
- HLF (HLF transcription factor, PAR bZIP family member)
- HLTF (helicase like transcription factor)
- HNRNPL (heterogeneous nuclear ribonucleoprotein L)
- HSPG2 (heparan sulfate proteoglycan 2)
- HUNK (hormonally up-regulated Neu-associated kinase)
- HUS1 (HUS1 checkpoint clamp component)
- IER3IP1 (immediate early response 3 interacting protein 1)
- IFT74 (intraflagellar transport 74)
- IGFBP2 (insulin like growth factor binding protein 2)
- IL17RC (interleukin 17 receptor C)
- IL22RA1 (interleukin 22 receptor subunit alpha 1)
- INPP5B (inositol polyphosphate-5-phosphatase B)
- ITGA8 (integrin subunit alpha 8)
- ITGB4 (integrin subunit beta 4)
- JMJD7 (jumonji domain containing 7)
- KCNA2 (potassium voltage-gated channel subfamily A member 2)
- KLHL22 (kelch like family member 22)
- KLK13 (kallikrein related peptidase 13)
- LPCAT4 (lysophosphatidylcholine acyltransferase 4)
- MCTP1 (multiple C2 and transmembrane domain containing 1)
- MFNG (MFNG O-fucosylpeptide 3-beta-N-acetylglucosaminyltransferase)
- MVB12B (multivesicular body subunit 12B)
- NAV2 (neuron navigator 2)
- NPAS2 (neuronal PAS domain protein 2)
- NR4A3 (nuclear receptor subfamily 4 group A member 3)
- PDIA6 (protein disulfide isomerase family A member 6)
- PPP1R14B (protein phosphatase 1 regulatory inhibitor subunit 14B)
- PTPRC (protein tyrosine phosphatase receptor type C)
- RASGRP2 (RAS guanyl releasing protein 2)
- RGS9 (regulator of G protein signaling 9)
- SHTN1 (shootin 1)
- SLC27A3 (solute carrier family 27 member 3)
- SMC3 (structural maintenance of chromosomes 3)
- SNHG32 (small nucleolar RNA host gene 32)
- SYTL2 (synaptotagmin like 2)
- TAF6 (TATA-box binding protein associated factor 6)
- TMEM230 (transmembrane protein 230)
- TMEM231 (transmembrane protein 231)
- TRIM13 (tripartite motif containing 13)
- TRPM3 (transient receptor potential cation channel subfamily M member 3)

Down-regulated or lower (66):
- COL5A1 (collagen type V alpha 1 chain)
- NUP93 (nucleoporin 93)
- EIF4G1 (eukaryotic translation initiation factor 4 gamma 1)
- EGFR (epidermal growth factor receptor)
- ANO10 (anoctamin 10)
- CD86 (CD86 molecule)
- OXCT1 (3-oxoacid CoA-transferase 1)
- ACTL8 (actin like 8)
- ARHGEF40 (Rho guanine nucleotide exchange factor 40)
- H2BC5 (H2B clustered histone 5)
- HROB (homologous recombination factor with OB-fold)
- GTF2E2 (general transcription factor IIE subunit 2)
- ITGA2B (integrin subunit alpha 2b)
- ELF5 (E74 like ETS transcription factor 5)
- ZNF783 (zinc finger protein 783)
- HLA-DRA (major histocompatibility complex, class II, DR alpha)
- ELP4 (elongator acetyltransferase complex subunit 4)
- ZNHIT6 (zinc finger HIT-type containing 6)
- LSR (lipolysis stimulated lipoprotein receptor)
- GFI1B (growth factor independent 1B transcriptional repressor)
- EPRS1 (glutamyl-prolyl-tRNA synthetase 1)
- TFDP1 (transcription factor Dp-1)
- BEND5 (BEN domain containing 5)
- ASMT (acetylserotonin O-methyltransferase)
- CDKL5 (cyclin dependent kinase like 5)
- ANKRD27 (ankyrin repeat domain 27)
- FGF6 (fibroblast growth factor 6)
- BTN3A1 (butyrophilin subfamily 3 member A1)
- BABAM2 (BRISC and BRCA1 A complex member 2)
- ZNF79 (zinc finger protein 79)
- CD84 (CD84 molecule)
- GTF2A1 (general transcription factor IIA subunit 1)
- CIC (capicua transcriptional repressor)
- ZNF787 (zinc finger protein 787)
- PSME2 (proteasome activator subunit 2)
- APAF1 (apoptotic peptidase activating factor 1)
- CLASP2 (cytoplasmic linker associated protein 2)
- ATN1 (atrophin 1)
- GPATCH3 (G-patch domain containing 3)
- FOXG1 (forkhead box G1)
- ITGB5 (integrin subunit beta 5)
- ARHGDIB (Rho GDP dissociation inhibitor beta)
- C2CD2 (C2 calcium dependent domain containing 2)
- CACNB2 (calcium voltage-gated channel auxiliary subunit beta 2)
- FN1 (fibronectin 1)
- GSTA1 (glutathione S-transferase alpha 1)
- GYG2 (glycogenin 2)
- TLK1 (tousled like kinase 1)
- MYL9 (myosin light chain 9)
- CLDN9 (claudin 9)
- CEP104 (centrosomal protein 104)
- ARHGAP12 (Rho GTPase activating protein 12)
- FRS2 (fibroblast growth factor receptor substrate 2)
- ASB1 (ankyrin repeat and SOCS box containing 1)
- AOC2 (amine oxidase copper containing 2)
- ELMO1 (engulfment and cell motility 1)
- BLOC1S1 (biogenesis of lysosomal organelles complex 1 subunit 1)
- ZNHIT3 (zinc finger HIT-type containing 3)
- ATG12 (autophagy related 12)
- ATP5MJ (ATP synthase membrane subunit j)
- ZNHIT2 (zinc finger HIT-type containing 2)
- DAXX (death domain associated protein)
- RPN1 (ribophorin I)
- LRPAP1 (LDL receptor related protein associated protein 1)
- ARMC8 (armadillo repeat containing 8)
- ANKRD36BP2 (ankyrin repeat domain 36B pseudogene 2)
